LJP007 MCF7 24H-BMS-777607-10
Homo sapiens, Enrichr library LINCS L1000 Chem Pert

Set type: genes differentially expressed after treatment with a drug or compound
Resource: https://clue.io/

Up-regulated or higher (73):
SFN, SMAD3, IER5, DHRS2, AREG, THBS1, CCN2, ACKR3, SLC38A1, CYB5A, MAOB, CRYBG1, GADD45A, ACSL3, MT1X, KLF5, CDKN1A, TRIM22, RPS27L, S100P, BTG2, PHLDA2, H1-2, CD9, ERBB2,
ISG20, SRPX, FOXJ3, FOSL1, ZMAT3, SLC39A6, SERTAD2, CDIPT, CD24, FDXR, PLAC8, WIPI1, FABP4, SERPINB5, GDF15, DSC2, PPL, FCMR, NOTCH1, SCARB1, S100A2, CD55, FHL2, PTX3, ACBD3,
RND3, CYFIP2, S100A4, ATP1B1, SCD, DRAM1, SESN1, TNNT1, FDFT1, ABLIM1, KRT7, DDIT4, MX2, DDB2, KTN1, MTSS1, CFD, NEBL, DSP, POLD4, ARHGEF3, BAX, DNAJB2

Down-regulated or lower (70):
TSPAN8, FLRT2, DMTF1, SELENOW, ATG3, TPBG, ID2, CDK1, MAFB, GUCY1A1, LPAR6, MOXD1, PRDX2, RHOB, F3, ARHGDIA, ANXA1, RBM3, SCG5, RACGAP1, RAPGEF5, HMGB2, IPO13, GRWD1, NOL3,
MYBL1, SRSF7, ENPP2, ZSCAN18, NDN, MDK, MAPKAPK5, LAPTM4B, PCSK1, STMN1, COL6A1, ALCAM, HSPA8, C6orf62, ODC1, CLEC7A, CPB1, VCAN, RRM2, FN1, KCTD12, TFPI2, ZNF395, VGLL4, NID2,
ID3, CADM1, SMC4, NLRP2, RELN, EPHA3, PSRC1, CEP55, SALL1, YWHAE, DLC1, MUC4, POLE2, BZW2, CD14, NIBAN1, C1orf54, MMP9, CITED2, TAGLN2
